Gene list: Canonical Non-Canonical Roles Variant GSE94013 7
Species: Homo sapiens
Database: Enrichr library RNAseq Automatic GEO Signatures Human
Study: GSE94013
Set type: genes differentially expressed between conditions of a GEO RNA-seq study

Up-regulated or higher (250):
NELL2, RNF14, FYRD1, RUSC1, SLC16A6, STARD10, PDIA5, PAQR5, DCXR, THSD7A, FXYD3, TSPAN13, TRGC1, HSPA2, AKAP12, CFAP69, TUBA3D, DBI, HES2, EDEM3, CFC1, MAOA, KLK4, TBC1D8, KNSTRN,
ODC1, C9orf152, MNMIP1, FMOD, KLF15, TSC22D1, C2orf76, MAP7D1, ECI2, F3, RARB, PCYT2, TFCP2L1, SPDEF, WWC1, EPHX2, UGT2B24P, PRAG1, TSPYL2, FHDC1, GTF3C6, RHOU, SPSB1, KLF4, GTF2H2B,
MTOR, RNF103, ZBTB16, TMEM87B, KLF9, SPOCK1, EAF2, ZNG1A, ACADL, PHF8, TPM1, CHST2, TSKU, FOXD4L1, RRBP1, GFPT1, CRISPLD1, AC004381.6, PLEKHF2, KLK2, KCNMA1, ERRFI1, FTH1, MCCC2, UGT2B11,
UGT1A3, RPF2, CMC2, USP43, TGFB2, FOXD4, TMED7, PER1, HOMER2, CCNYL1, TNFRSF10B, TFEB, SLC6A17, EHBP1, BIRC3, SMIM24, ALDH1A1, ELOVL5, STEAP4, FZD5, IDH1, B3GNT2, JADE1, UGT1A1, C1orf21,
YIPF1, CHRNA2, CLDN12, FKBP5, PGC, CHPT1, STXBP5, C1orf116, LRRFIP2, CREB3L2, UTP15, HJURP, OTULINL, TXN, SORD, MYL12A, BDP1, WIPI1, NDUFC2, TMCC3, CBLL1, FZD1, REPS1, PDE3A, NT5DC3,
FOXD1, INPP4B, ATAD2, MYADM, ITGB8, F2RL1, MME, ABRACL, FGD4, NHERF2, CKB, FOXD4L5, RP11-777B9.5, SHROOM3, STEAP1, LPAR3, ARHGAP26, CTD-2021K4.1, SEC24C, TMEFF2, TRIM49D1, DOCK8-AS1, DLX1, CSRNP1, ITGAV,
ZPR1, OR7E47P, SLC2A10, MALT1, LONP2, ADRA2A, AMACR, SLC38A4, PACS1, CENPN, MICAL2, S100P, TBCEL, KRT7, AC006486.9, NIPA2, PTGER3, HIF1A, OCRL, GLUD1, MAP1B, LOX, SCIN, AK4, RAB4A,
CDKN1A, ACSL3, ITPR3, KRT8P3, GNMT, UGT2B28, KRT18, ASRGL1, FASN, SLC43A1, GPT2, CYP4F8, RAB3B, TPD52, TMPRSS2, UGT1A6, KCNN2, NEBL, DNAJB3P, FOXD4L4, PCMT1, LMO7, UAP1, SLC26A3, ANKRA2,
DNAJC10, EEF1E1-BLOC1S5, ZNG1C, KRT8, NDRG1, MPC2, TRIM3, AMD1, NAT1, CROT, SOX9, SMARCA1, SLC45A3, LRRC8A, ZDHHC8BP, NFKBIA, SLC15A2, EMP2, BMPR1B, PRPS2, TRIM36, PHGR1, CLPSL1, H2AZ1, SAT1,
DNM1L, SLC44A4, DOCK8, RHOBTB2, NR4A1, GABRB3, MRFAP1, NAAA, IL1R1, DHCR24, KDM4B, SCGN, MFSD6, ARMC12, ARHGAP19-SLIT1, SLC1A5, ATG101, ATP1A1, PRR15L, LRRFIP1, RANBP3L, DUS1L, SORD2P, MBOAT2, EPN2

Down-regulated or lower (250):
APPL2, PKP1, MRO, SLC2A12, CXXC4, NCAM2, OGDHL, AMIGO1, ACSL5, KRABD3, RNF144B, SIX2, FAM234B, MAT1A, KCNJ3, TLE2, CCN3, KIF25, TENT5A, ELAPOR1, TAP2, PCSK6, PPP1R3B, SKIL, GIPC3,
ST6GALNAC5, SYTL2, SKAP1, PCED1B, TMEM45A, DNAH5, B4GALNT4, FREM2, PBLD, PCDH19, AKR1C1, ZNF618, KLHL13, WNT2, ZPLD1, PDE4B, NTM, PCDH11X, MGAT4C, NR2F1, CLDN11, NRXN1, ELMOD1, CH17-296N19.1, HNF1A,
AC010091.1, SLC16A7, MAPK4, CDH10, NUDT4, ATP12A, CLSTN2, ALB, IRF2BPL, PCDH9, ATP8A1, SORL1, MOB3C, JAKMIP2, FHOD3, ETNPPL, ERBB2, RCAN2, PAX1, DGAT2, LRRTM1, CMBL, TRIB1, GPR37, CADM2,
CDH7, PRAC1, MC5R, FREM3, HABP2, ATP6V1C2, AVPR1A, CHST9, PATZ1, SLC9A7, VIL1, NCOA2, PON1, DOK6, SMAD3, SPECC1L-ADORA2A, CTNND2, P2RX7, SLC17A6, PHEX, ADAM11, CSRNP3, HDAC9, C5, GPM6A,
SH3RF1, SATB2, MYO7A, EDN1, RCAN3, B4GALNT3, RTN1, APELA, TNFSF15, ANO4, APOLD1, ACP3, AMIGO2, ROBO2, SLC6A6, DAB1, SHD, NHS, VAV3, SNX10, STXBP5L, CNTN4, FOLH1B, PCDH7, ADCYAP1,
GABRE, COCH, LHX9, TAP1, GALNT3, CNTN1, RHOBTB1, TLL1, GC, DRC7, SEMA6A, TSPAN8, FTO, EDNRA, CTC-432M15.3, ZNF177, SLC17A4, IRS1, DDC, SI, TBX22, DENND11, PPP2R2A, MACIR, MATN2,
PPFIA2, C12orf75, FOXN3, SOAT1, PTCHD1, GPC6, TSPOAP1, PTCH1, ARNT2, BICC1, HLA-DQB1, MAN1A1, GTF2IP1, AKTIP, ZIC5, PTPN13, CLSTN3, GABRA1, UGT2B15, PPP2R2B, ACSL6, ARHGEF25, UNC5C, FAM81A, GPRIN3,
AOX1, GRB10, BMX, LAMB1, NTNG1, BMF, COL27A1, SYTL5, NT5E, FGL1, DKK2, PRKG1, EDIL3, KCNIP3, GABRQ, SGCZ, RTN4RL1, VCAN, PODXL, MPP1, BMP2, PTCHD4, PTPRB, SDC4, HS6ST2,
CDH2, ZIC2, RAD51L3-RFFL, CBLN2, ALDH5A1, ENPP5, SLC1A1, GATA3, GUCY1A2, CA8, TNFRSF21, ADH1B, SEPTIN5, HOXB13, SATB1, PYGL, MTSS1, CX3CL1, SNTB1, CELF3, LUZP2, CAT, KIF5A, EVX1, FOLH1,
SALL2, GFI1, TRERF1, MARVELD1, RPGRIP1L, ABCC5, TRPS1, S1PR5, BEX1, CHL1, CLCN5, B3GALT5, MOB3B, SSTR1, NAV3, GRAMD1A, CNTNAP5, FCGRT, CLRN3, PCDH10, VTCN1, PBX1, IRF2BP2, PRKD1, ANTXR1
